Set: Methylprednisolone succinate_HT-29
Species: Homo sapiens
Database: Harmonizome dataset Tahoe Therapeutics Tahoe 100M Perturbation Atlas
Description: Methylprednisolone succinate perturbation in HT-29 cell line (Tahoe Therapeutics)
Set type: drug perturbation
Association: gene-drug perturbation associations by differential expression of gene following drug perturbation
Measurement: gene expression by RNA-seq

Increased expression (100):
HNRNPA2B1 GCLC NDRG1 EIF3H SLC2A1 ANXA2 GFPT1 TSC22D2 ERRFI1 TJP1 HELZ DST HMGCS1 FAM91A1 STK24 DSPP FAM135A BIRC6 ATXN1 LMO7 PCCA NUP58 GPRC5A LPIN2 PIK3C2A
MAL2 CRKL SRSF6 SFTPA2 TRPS1 SPTBN1 EPS8 NAMPT SUCO CLTC EPS8L1 DMXL2 DAND5 TEAD1 TJP2 NCKAP1 ARHGAP42 TCEA1 BRD2 TRA2B GRB10 RALGPS2 UGT1A6 PTBP3 NFKBIZ
WAC RPS2 SPRED2 ANKRD10 NFIB RICTOR NHS MIDEAS DHX15 ST3GAL1 WWC1 USPL1 PSME4 UBA6 ACTR3 CNOT1 CNOT12 RLIM KLHL24 FAM13A ITGB1 DENND4C ATP11B ARHGAP17 TMEM65
HSD17B2 LGR4 HSPH1 ARHGEF12 SLMAP WDR26 BTAF1 ANXA11 CD58 ANXA3 MAP3K2 UGDH CCNL1 HERC3 FNBP4 UBQLN1 KIAA0232 LCOR IARS1 TMED2 PLEKHA1 LCORL RUNX1 PDLIM5 HP1BP3

Decreased expression (100):
- UBC (ubiquitin C)
- PTMA (prothymosin alpha)
- TPT1 (tumor protein, translationally-controlled 1)
- HSPA5 (heat shock protein family A (Hsp70) member 5)
- TMSB10 (thymosin beta 10)
- HSP90B1 (heat shock protein 90 beta family member 1)
- RPS27A (ribosomal protein S27a)
- JUN (Jun proto-oncogene, AP-1 transcription factor subunit)
- RPL23 (ribosomal protein L23)
- PDIA4 (protein disulfide isomerase family A member 4)
- ACTG1 (actin gamma 1)
- EEF2 (eukaryotic translation elongation factor 2)
- RPS3 (ribosomal protein S3)
- AHNAK (AHNAK nucleoprotein)
- PDIA3 (protein disulfide isomerase family A member 3)
- KRT8 (keratin 8)
- ATP1B1 (ATPase Na+/K+ transporting subunit beta 1)
- RPS6 (ribosomal protein S6)
- RPS19 (ribosomal protein S19)
- NPM1 (nucleophosmin 1)
- ARL6IP1 (ARL6 interacting reticulophagy regulator 1)
- LOC102724023 (glutamine amidotransferase class 1 domain containing 3B)
- POTEF (POTE ankyrin domain family member F)
- ENO1 (enolase 1)
- ASPH (aspartate beta-hydroxylase)
- RPLP2 (ribosomal protein lateral stalk subunit P2)
- ZSWIM6 (zinc finger SWIM-type containing 6)
- ZMYND8 (zinc finger MYND-type containing 8)
- FRY (FRY microtubule binding protein)
- RPS12 (ribosomal protein S12)
- MYH14 (myosin heavy chain 14)
- TRIB1 (tribbles pseudokinase 1)
- LMNA (lamin A/C)
- S100A10 (S100 calcium binding protein A10)
- RPS8 (ribosomal protein S8)
- ITPKC (inositol-trisphosphate 3-kinase C)
- EGR1 (early growth response 1)
- ATAD2 (ATPase family AAA domain containing 2)
- KRT20 (keratin 20)
- HSP90AB1 (heat shock protein 90 alpha family class B member 1)
- RPLP1 (ribosomal protein lateral stalk subunit P1)
- RPS24 (ribosomal protein S24)
- RPL18 (ribosomal protein L18)
- AGAP1 (ArfGAP with GTPase domain, ankyrin repeat and PH domain 1)
- RPL5 (ribosomal protein L5)
- PKM (pyruvate kinase M1/2)
- LAMA4 (laminin subunit alpha 4)
- LYZ (lysozyme)
- SET (SET nuclear proto-oncogene)
- CTNND1 (catenin delta 1)
- S100A6 (S100 calcium binding protein A6)
- SLC12A2 (solute carrier family 12 member 2)
- RPL4 (ribosomal protein L4)
- FTL (ferritin light chain)
- PLOD2 (procollagen-lysine,2-oxoglutarate 5-dioxygenase 2)
- HMGB1 (high mobility group box 1)
- ANKRD11 (ankyrin repeat domain 11)
- EPCAM (epithelial cell adhesion molecule)
- SPDYA (speedy/RINGO cell cycle regulator family member A)
- RPL7A (ribosomal protein L7a)
- RPL31 (ribosomal protein L31)
- PRRC2C (proline rich coiled-coil 2C)
- CALR (calreticulin)
- RPS17 (ribosomal protein S17)
- GOLGA4 (golgin A4)
- ETV6 (ETS variant transcription factor 6)
- EIF3A (eukaryotic translation initiation factor 3 subunit A)
- RPL34 (ribosomal protein L34)
- ANKHD1 (ankyrin repeat and KH domain containing 1)
- RAB7A (RAB7A, member RAS oncogene family)
- ZBTB20 (zinc finger and BTB domain containing 20)
- EIF1 (eukaryotic translation initiation factor 1)
- MUC5AC (mucin 5AC, oligomeric mucus/gel-forming)
- EZR (ezrin)
- PABPC1 (poly(A) binding protein cytoplasmic 1)
- PRKN (parkin RBR E3 ubiquitin protein ligase)
- ACTN4 (actinin alpha 4)
- DNAJC5 (DnaJ heat shock protein family (Hsp40) member C5)
- RPL9 (ribosomal protein L9)
- RRBP1 (ribosome binding protein 1)
- RPL37A (ribosomal protein L37a)
- NECTIN2 (nectin cell adhesion molecule 2)
- TPM3 (tropomyosin 3)
- PCED1B (PC-esterase domain containing 1B)
- B2M (beta-2-microglobulin)
- IMMP2L (inner mitochondrial membrane peptidase subunit 2)
- CD63 (CD63 molecule)
- TNFRSF21 (TNF receptor superfamily member 21)
- SERPINA1 (serpin family A member 1)
- TAF15 (TATA-box binding protein associated factor 15)
- VMP1 (vacuole membrane protein 1)
- TRAPPC9 (trafficking protein particle complex subunit 9)
- EIF4G3 (eukaryotic translation initiation factor 4 gamma 3)
- RPS11 (ribosomal protein S11)
- MMP7 (matrix metallopeptidase 7)
- SLC7A1 (solute carrier family 7 member 1)
- PDXDC1 (pyridoxal dependent decarboxylase domain containing 1)
- CALM2 (calmodulin 2)
- RPL36A (ribosomal protein L36a)
- FOSB (FosB proto-oncogene, AP-1 transcription factor subunit)
